ULK-101_A498
Homo sapiens, Harmonizome dataset Tahoe Therapeutics Tahoe 100M Perturbation Atlas

ULK-101 perturbation in A498 cell line (Tahoe Therapeutics)

Set type: drug perturbation
Association: gene-drug perturbation associations by differential expression of gene following drug perturbation
Measurement: gene expression by RNA-seq

Increased expression (100):
EXT1, FNDC3B, GPC6, FRMD4A, NAV2, KYNU, PLOD2, TRIO, PALM2AKAP2, HIVEP2, CD44, PDLIM5, RABGEF1, LPP, SMAD3, ZSWIM6, VPS13B, TFPI, SOD2, RAI14, RNF213, IMMP2L, MYOF, SAMD4A, MDM2,
ABTB2, EHBP1, CANX, ESYT2, RIGI, MYH9, ANKIB1, CA12, DOCK5, ARIH1, AKAP9, STAT1, MYO1E, OSMR, EFNA5, ATP13A3, TPM3, IQGAP1, ASAP1, VCL, TXNRD1, PDE4D, COG5, EGFR, MX1,
SEC31A, CRIM1, ASPH, PARP14, TUT7, RPS6KC1, GOLGB1, AKT3, VMP1, ABL2, KCNMA1, ZBTB20, BIRC6, RND3, DST, MBNL2, EXOC4, ACTR3, HERC4, CTBP2, ANXA5, RUNX1, JAK1, CSNK1A1, FAT1,
IFI44L, SPTBN1, ZCCHC7, NRIP1, SPAG9, HSP90B1, STAT3, HDAC9, CADPS2, YWHAZ, CALU, MSR1, SPIDR, SLC41A2, BLZF1, ALCAM, NPM1, NUP98, HSP90AB1, PDXDC1, SEPTIN9, UBE2H, TRAM1, DCBLD2, TNIP1

Decreased expression (100):
FTL SPARC TMSB10 IGFBP3 POTEF RPL35A HSPB1 PTMA GAPDH TPT1 G0S2 PFN1 NDRG1 RPS6 VIM AKR1B1 RPLP2 CSF1 HLA-B EIF1 RPL37A CAVIN1 CXCL8 DDIT4 RPS8
VDAC1 HMGB1 RPL28 SCD RPL38 ICAM1 RPL31 GNAS INSIG1 MTDH QKI RPL9 UQCRB CD70 RPLP1 RPS21 CELF1 RPS13 HSPA5 RALA MARCHF6 RPL19 ADM ATP5F1B PPIB
DENND2B RPS27A SERF2 ELF3 RPL11 DHX9 BAZ1B RPS24 AKR1B10 MAP3K2 HMGA1 COX4I1 HNRNPH1 TCEAL9 RPL23 MT2A RPL8 RPS19 PXDN EIF4A1 NUCKS1 CSTB RPS29 S100A6 IER3
ANKRD10 RPL30 NFKBIA RPL36A SEC61G RPS5 SEC11A USP3 PKM SLC25A5 RHEB TMED9 EMP3 IL32 SLC25A3 TGFBI KRT10 SERPINE1 RPL37 SSBP1 RPS20 CXCL2 FN1 EIF2S2 LMNA
